# harmine-1758

Organism: Homo sapiens
Source: Harmonizome dataset CMAP Signatures of Differentially Expressed Genes for Small Molecules
Set type: small molecule perturbation
Association: gene-small molecule associations by differential expression of gene following small molecule perturbation
Measurement: gene expression by microarray

Increased expression (99):
- MPV17 (mitochondrial inner membrane protein MPV17)
- OGDH (oxoglutarate dehydrogenase)
- PITPNA (phosphatidylinositol transfer protein alpha)
- TAF9B (TATA-box binding protein associated factor 9b)
- STRA13
- MYL10 (myosin light chain 10)
- SYDE1 (synapse defective Rho GTPase activating protein 1)
- SPP1 (secreted phosphoprotein 1)
- CA7 (carbonic anhydrase 7)
- TERT (telomerase reverse transcriptase)
- IPPK (inositol-pentakisphosphate 2-kinase)
- KDM5A (lysine demethylase 5A)
- NFRKB (nuclear factor related to kappaB binding protein)
- CASP10 (caspase 10)
- ACAN (aggrecan)
- CPNE1 (copine 1)
- FRMD8 (FERM domain containing 8)
- TAF1C (TATA-box binding protein associated factor, RNA polymerase I subunit C)
- FAM50B (family with sequence similarity 50 member B)
- DCLRE1C (DNA cross-link repair 1C)
- ARHGAP32 (Rho GTPase activating protein 32)
- PRAMEF11 (PRAME family member 11)
- ELOB (elongin B)
- TES (testin LIM domain protein)
- PPIL2 (peptidylprolyl isomerase like 2)
- MAP3K7 (mitogen-activated protein kinase kinase kinase 7)
- UNG (uracil DNA glycosylase)
- MKKS (MKKS centrosomal shuttling protein)
- DCTN2 (dynactin subunit 2)
- WWP2 (WW domain containing E3 ubiquitin protein ligase 2)
- ZC3H7B (zinc finger CCCH-type containing 7B)
- GPAA1 (glycosylphosphatidylinositol anchor attachment 1)
- LTB (lymphotoxin beta)
- NEDD9 (neural precursor cell expressed, developmentally down-regulated 9)
- SNTA1 (syntrophin alpha 1)
- NDRG2 (NDRG family member 2)
- TBC1D2B (TBC1 domain family member 2B)
- HDLBP (high density lipoprotein binding protein)
- CCZ1B (CCZ1B vacuolar protein trafficking and biogenesis associated)
- PELP1 (proline, glutamate and leucine rich protein 1)
- EMC8 (ER membrane protein complex subunit 8)
- RPS6KA4 (ribosomal protein S6 kinase A4)
- ZNF140 (zinc finger protein 140)
- TRMT61A (tRNA methyltransferase 61A)
- PPIEL (peptidylprolyl isomerase E like (pseudogene))
- ITGB5 (integrin subunit beta 5)
- RBKS (ribokinase)
- SLC15A2 (solute carrier family 15 member 2)
- CLCN7 (Cl-/H+ antiporter 7)
- PLEKHM2 (pleckstrin homology and RUN domain containing M2)
- RRP12 (ribosomal RNA processing 12 homolog)
- SAP18 (Sin3A associated protein 18)
- PLXNA1 (plexin A1)
- BIRC5 (baculoviral IAP repeat containing 5)
- UBE2L3 (ubiquitin conjugating enzyme E2 L3)
- SMG5 (SMG5 nonsense mediated mRNA decay factor)
- CHAF1B (chromatin assembly factor 1 subunit B)
- IRF2BP1 (interferon regulatory factor 2 binding protein 1)
- CA6 (carbonic anhydrase 6)
- ADO (2-aminoethanethiol dioxygenase)
- ABCA1 (ATP binding cassette subfamily A member 1)
- HSPA4 (heat shock protein family A (Hsp70) member 4)
- MED14 (mediator complex subunit 14)
- ELF4 (E74 like ETS transcription factor 4)
- SDC2 (syndecan 2)
- ALOXE3 (arachidonate epidermal lipoxygenase 3)
- PISD (phosphatidylserine decarboxylase)
- FLOT1 (flotillin 1)
- SPN (sialophorin)
- THBS4 (thrombospondin 4)
- FZR1 (fizzy and cell division cycle 20 related 1)
- INHBA (inhibin subunit beta A)
- ZNF280D (zinc finger protein 280D)
- CSTF3 (cleavage stimulation factor subunit 3)
- MAP4 (microtubule associated protein 4)
- POFUT2 (protein O-fucosyltransferase 2)
- HNRNPUL2 (heterogeneous nuclear ribonucleoprotein U like 2)
- NUP62 (nucleoporin 62)
- NOTCH2 (notch receptor 2)
- HPS4 (HPS4 biogenesis of lysosomal organelles complex 3 subunit 2)
- YLPM1 (YLP motif containing 1)
- EPHB4 (EPH receptor B4)
- DDB2 (damage specific DNA binding protein 2)
- LIG4 (DNA ligase 4)
- PLEC (plectin)
- GIT1 (GIT ArfGAP 1)
- TRAPPC12 (trafficking protein particle complex subunit 12)
- CENPF (centromere protein F)
- PRDM4 (PR/SET domain 4)
- GADD45GIP1 (GADD45G interacting protein 1)
- L3MBTL1 (L3MBTL histone methyl-lysine binding protein 1)
- HDAC7 (histone deacetylase 7)
- SFTPC (surfactant protein C)
- HDDC2 (HD domain containing 2)
- WDR46 (WD repeat domain 46)
- SNAPC4 (small nuclear RNA activating complex polypeptide 4)
- SEC22B (SEC22 homolog B, vesicle trafficking protein)
- BICD1 (BICD cargo adaptor 1)
- ACIN1 (apoptotic chromatin condensation inducer 1)

Decreased expression (99):
- AATF (apoptosis antagonizing transcription factor)
- ABCA11P (ATP binding cassette subfamily A member 11, pseudogene)
- ABHD11 (abhydrolase domain containing 11)
- ABHD3 (abhydrolase domain containing 3, phospholipase)
- ACOT9 (acyl-CoA thioesterase 9)
- ADI1 (acireductone dioxygenase 1)
- AP5S1 (adaptor related protein complex 5 subunit sigma 1)
- ARID3A (AT-rich interaction domain 3A)
- BCL7B (BAF chromatin remodeling complex subunit BCL7B)
- BCLAF1 (BCL2 associated transcription factor 1)
- CACNA2D3 (calcium voltage-gated channel auxiliary subunit alpha2delta 3)
- CAPG (capping actin protein, gelsolin like)
- CDKN1A (cyclin dependent kinase inhibitor 1A)
- CEP83 (centrosomal protein 83)
- COMMD10 (COMM domain containing 10)
- CRIP1 (cysteine rich protein 1)
- CX3CR1 (C-X3-C motif chemokine receptor 1)
- DCXR (dicarbonyl and L-xylulose reductase)
- DNAJC12 (DnaJ heat shock protein family (Hsp40) member C12)
- DRAM1 (DNA damage regulated autophagy modulator 1)
- FAM222B (family with sequence similarity 222 member B)
- FPGT (fucose-1-phosphate guanylyltransferase)
- GBP2 (guanylate binding protein 2)
- GNG10 (G protein subunit gamma 10)
- GOT1 (glutamic-oxaloacetic transaminase 1)
- GPR27 (G protein-coupled receptor 27)
- H1-10 (H1.10 linker histone)
- HCK (HCK proto-oncogene, Src family tyrosine kinase)
- HERPUD1 (homocysteine inducible ER protein with ubiquitin like domain 1)
- HOMER1 (homer scaffold protein 1)
- HSPA5 (heat shock protein family A (Hsp70) member 5)
- IFNA17 (interferon alpha 17)
- IL1B (interleukin 1 beta)
- IRF7 (interferon regulatory factor 7)
- ITPR1 (inositol 1,4,5-trisphosphate receptor type 1)
- LIN37 (lin-37 DREAM MuvB core complex component)
- LPAR6 (lysophosphatidic acid receptor 6)
- LXN (latexin)
- LY96 (lymphocyte antigen 96)
- MACIR (macrophage immunometabolism regulator)
- MAFB (MAF bZIP transcription factor B)
- MAGOHB (mago homolog B, exon junction complex subunit)
- MED17 (mediator complex subunit 17)
- MINDY3 (MINDY lysine 48 deubiquitinase 3)
- MOCOS (molybdenum cofactor sulfurase)
- MPDU1 (mannose-P-dolichol utilization defect 1)
- MT1E (metallothionein 1E)
- MT1H (metallothionein 1H)
- MT1HL1 (metallothionein 1H like 1)
- MT1X (metallothionein 1X)
- MT2A (metallothionein 2A)
- NEU1 (neuraminidase 1)
- NINJ1 (ninjurin 1)
- NMB (neuromedin B)
- NRBP1 (nuclear receptor binding protein 1)
- P2RX7 (purinergic receptor P2X 7)
- PARP12 (poly(ADP-ribose) polymerase family member 12)
- PCYT2 (phosphate cytidylyltransferase 2, ethanolamine)
- PHACTR4 (phosphatase and actin regulator 4)
- PHLDA2 (pleckstrin homology like domain family A member 2)
- PIM2 (Pim-2 proto-oncogene, serine/threonine kinase)
- PIN1 (peptidylprolyl cis/trans isomerase, NIMA-interacting 1)
- PLCD1 (phospholipase C delta 1)
- PRR3 (proline rich 3)
- PRRC1 (proline rich coiled-coil 1)
- PRRG4 (proline rich and Gla domain 4)
- PTPRCAP (protein tyrosine phosphatase receptor type C associated protein)
- PTTG3P (pituitary tumor-transforming 3, pseudogene)
- RAB4B (RAB4B, member RAS oncogene family)
- RNASE6 (ribonuclease A family member 6)
- RPAP3 (RNA polymerase II associated protein 3)
- RPL13P5 (ribosomal protein L13 pseudogene 5)
- RPL23AP32 (ribosomal protein L23a pseudogene 32)
- S100P (S100 calcium binding protein P)
- SCML1 (Scm polycomb group protein like 1)
- SIRT6 (sirtuin 6)
- SLC30A1 (solute carrier family 30 member 1)
- SLC7A7 (solute carrier family 7 member 7)
- SRSF3 (serine and arginine rich splicing factor 3)
- STXBP1 (syntaxin binding protein 1)
- SUOX (sulfite oxidase)
- SUSD6 (sushi domain containing 6)
- TAF12 (TATA-box binding protein associated factor 12)
- TIPARP (TCDD inducible poly(ADP-ribose) polymerase)
- TM7SF2 (transmembrane 7 superfamily member 2)
- TNFRSF12A (TNF receptor superfamily member 12A)
- TRAF6 (TNF receptor associated factor 6)
- TRIM45 (tripartite motif containing 45)
- TSPAN32 (tetraspanin 32)
- TUBA1A (tubulin alpha 1a)
- TUBA3C (tubulin alpha 3c)
- TXNIP (thioredoxin interacting protein)
- UBE2NL (ubiquitin conjugating enzyme E2 N like (gene/pseudogene))
- UPB1 (beta-ureidopropionase 1)
- VTI1B (vesicle transport through interaction with t-SNAREs 1B)
- XPOT (exportin for tRNA)
- XYLT1 (xylosyltransferase 1)
- YIPF1 (Yip1 domain family member 1)
- ZNF263 (zinc finger protein 263)
